Organism: Homo sapiens
Source: Harmonizome dataset CMAP Signatures of Differentially Expressed Genes for Small Molecules
Set type: small molecule perturbation
Association: gene-small molecule associations by differential expression of gene following small molecule perturbation
Measurement: gene expression by microarray

Increased expression (100):
- ZNF423 (zinc finger protein 423)
- SCNN1B (sodium channel epithelial 1 subunit beta)
- FLJ11292
- BUB1 (BUB1 mitotic checkpoint serine/threonine kinase)
- DNAJC16 (DnaJ heat shock protein family (Hsp40) member C16)
- ALPK1 (alpha kinase 1)
- NME5 (NME/NM23 family member 5)
- RUNX1 (RUNX family transcription factor 1)
- TNFRSF25 (TNF receptor superfamily member 25)
- NOL12 (nucleolar protein 12)
- GPR137 (G protein-coupled receptor 137)
- PSCA (prostate stem cell antigen)
- OGFOD2 (2-oxoglutarate and iron dependent oxygenase domain containing 2)
- GGA1 (golgi associated, gamma adaptin ear containing, ARF binding protein 1)
- IFT27 (intraflagellar transport 27)
- EPX (eosinophil peroxidase)
- SLCO4C1 (solute carrier organic anion transporter family member 4C1)
- NEDD4L (NEDD4 like E3 ubiquitin protein ligase)
- ITGA2 (integrin subunit alpha 2)
- IZUMO4 (IZUMO family member 4)
- B9D1 (B9 domain containing 1)
- TBKBP1 (TBK1 binding protein 1)
- APLP1 (amyloid beta precursor like protein 1)
- RABEP2 (rabaptin, RAB GTPase binding effector protein 2)
- FHL1 (four and a half LIM domains 1)
- ICAM1 (intercellular adhesion molecule 1)
- NTF3 (neurotrophin 3)
- GPATCH4 (G-patch domain containing 4 (gene/pseudogene))
- NEURL1 (neuralized E3 ubiquitin protein ligase 1)
- SLC23A2 (solute carrier family 23 member 2)
- KCNJ15 (potassium inwardly rectifying channel subfamily J member 15)
- TMPRSS4 (transmembrane serine protease 4)
- STOM (stomatin)
- A4GALT (alpha 1,4-galactosyltransferase (P1PK blood group))
- TSKS (testis specific serine kinase substrate)
- GCNT2 (glucosaminyl (N-acetyl) transferase 2 (I blood group))
- PRAMEF10 (PRAME family member 10)
- IGFBP5 (insulin like growth factor binding protein 5)
- TM6SF1 (transmembrane 6 superfamily member 1)
- EN2 (engrailed homeobox 2)
- ZMIZ2 (zinc finger MIZ-type containing 2)
- EMP1 (epithelial membrane protein 1)
- WIZ (WIZ zinc finger)
- ENTPD1 (ectonucleoside triphosphate diphosphohydrolase 1)
- TM4SF4 (transmembrane 4 L six family member 4)
- JAK3 (Janus kinase 3)
- ATP10D (ATPase phospholipid transporting 10D (putative))
- FXYD7 (FXYD domain containing ion transport regulator 7)
- ATP10A (ATPase phospholipid transporting 10A (putative))
- GTF2A1 (general transcription factor IIA subunit 1)
- HCN2 (hyperpolarization activated cyclic nucleotide gated potassium and sodium channel 2)
- MCF2L (MCF.2 cell line derived transforming sequence like)
- MEG3 (maternally expressed 3)
- FN1 (fibronectin 1)
- FAM120C (family with sequence similarity 120 member C)
- COQ8B (coenzyme Q8B)
- CR1 (complement C3b/C4b receptor 1 (Knops blood group))
- NNAT (neuronatin)
- ARHGAP44 (Rho GTPase activating protein 44)
- CSDC2 (cold shock domain containing C2)
- TRAK1 (trafficking kinesin protein 1)
- ADAM12 (ADAM metallopeptidase domain 12)
- NBL1 (NBL1, DAN family BMP antagonist)
- PLK3 (polo like kinase 3)
- DTNA (dystrobrevin alpha)
- PTEN (phosphatase and tensin homolog)
- EGFR (epidermal growth factor receptor)
- MIR9-1HG (MIR9-1 host gene)
- PRSS53 (serine protease 53)
- ASIC1 (acid sensing ion channel subunit 1)
- XIAP (X-linked inhibitor of apoptosis)
- GNAZ (G protein subunit alpha z)
- CSF2RA (colony stimulating factor 2 receptor subunit alpha)
- SDS (serine dehydratase)
- CASP1 (caspase 1)
- ARSA (arylsulfatase A)
- DAB2 (DAB adaptor protein 2)
- DRD2 (dopamine receptor D2)
- CYLD (CYLD lysine 63 deubiquitinase)
- ADH7 (alcohol dehydrogenase 7 (class IV), mu or sigma polypeptide)
- CRAT (carnitine O-acetyltransferase)
- SCGB1A1 (secretoglobin family 1A member 1)
- PCDHB12 (protocadherin beta 12)
- KMO (kynurenine 3-monooxygenase)
- CCRL2 (C-C motif chemokine receptor like 2)
- CDC42EP3 (CDC42 effector protein 3)
- PICK1 (protein interacting with PRKCA 1)
- LRP2 (LDL receptor related protein 2)
- MAFB (MAF bZIP transcription factor B)
- KCNQ3 (potassium voltage-gated channel subfamily Q member 3)
- DUSP6 (dual specificity phosphatase 6)
- PCNX2 (pecanex 2)
- SLC24A1 (solute carrier family 24 member 1)
- ZNF37BP (zinc finger protein 37B, pseudogene)
- BICDL1 (BICD family like cargo adaptor 1)
- ONECUT1 (one cut homeobox 1)
- ALOXE3 (arachidonate epidermal lipoxygenase 3)
- CEP250 (centrosomal protein 250)
- CCNJL (cyclin J like)
- MAP4 (microtubule associated protein 4)

Decreased expression (96):
PCDHB8 C4BPA CYP26A1 GPR21 TRAF6 DUSP9 STRA6 CD83 ZNF639 LOC257152 SLC9A8 AMPD1 TBL1Y BTBD8 LYPD1 ANKH ADTRP TOR4A C19orf73 MVD RPAP1 ACAD10 GPT FBXL8 NKX3-2
ZBTB33 LOC729164 MGC12488 H2AC13 RASA2 TBC1D19 SLCO2A1 ATG16L1 ARHGDIB B3GNT4 LHX1 NFKBIL1 CLCF1 ARHGAP11A CBX4 GTF2I ZMAT4 CBL CHST10 DUSP13B EHMT1 CORO7 KLK5 BHLHE41 TUBA3C
GLB1L CHM HSD17B14 GASK1B SPON2 SETD1A VPS50 NAT9 FFAR2 VWA1 FLT4 ZNF446 NPM3 GRB7 SLC41A3 TRDMT1 ZNF480 RANGRF MBNL3 DAPP1 MBTPS2 EXOC5 LRIG1 LRRC23 VIPR1
FOXI1 HYI TUBA4B ARRB1 GNA14 TRPV6 TRABD EEF2KMT WLS ZNF675 RAB3D KPTN TRIM25 WDR33 CPSF7 B3GALT4 SLC39A1 OLFML2A SOX3 SLC43A1 ALOX15

Gene set: fluocinonide-3839
